Organism: Homo sapiens
Source: Harmonizome dataset NIBR DRUG-seq U2OS MoA Box Gene Expression Profiles
Set type: drug perturbation
Association: gene-drug perturbation associations by differential expression of gene following drug perturbation
Measurement: gene expression by RNA-seq

Increased expression (84):
RPS11, RPL28, C12orf57, NOP53, ZNF90, RPS5, CST3, RPS15, KRT17, C19orf33, RPS28, NME3, RPS9, MT2A, RPL18A, RPL18, TIMP1, ABHD14A-ACY1, RPL13A, COX8A, VPS28, RPS18, SDC4, GRN, BLOC1S1,
CLEC11A, HDAC5, KISS1, NDUFA11, TMEM256, FAU, ARL2, LSM7, TNNI3, TAGLN, ELOB, MDK, DTYMK, MYL2, ITGB5, VAT1, UBXN1, COMMD4, UQCR11, C19orf81, PHPT1, RPS19, UBALD2, OST4, EMD,
WDR45, SEMA7A, RPL35, FES, SPSB3, MRPL13, RPS10, TXNRD2, MXD4, METRN, GPAA1, SSR4, NUDT1, PCED1A, LGALS1, RNASEK, CHCHD5, MCRIP1, UBA52, SCAND1, CREB3L4, CAVIN1, NSMCE1, ETHE1, AP2A1,
RPL27A, CCS, TSSC4, RPLP2, ATP6V0B, RPL10A, CCDC167, RPL37A, CENPM

Decreased expression (134):
- DDIT4 (DNA damage inducible transcript 4)
- VPS39 (VPS39 subunit of HOPS complex)
- GDE1 (glycerophosphodiester phosphodiesterase 1)
- NUMB (NUMB endocytic adaptor protein)
- ZNF706 (zinc finger protein 706)
- CEBPG (CCAAT enhancer binding protein gamma)
- RAB8B (RAB8B, member RAS oncogene family)
- SOD2 (superoxide dismutase 2)
- SMIM10L1 (small integral membrane protein 10 like 1)
- AGFG1 (ArfGAP with FG repeats 1)
- SHQ1 (SHQ1, H/ACA ribonucleoprotein assembly factor)
- PFDN1 (prefoldin subunit 1)
- NCOA1 (nuclear receptor coactivator 1)
- TRIM33 (tripartite motif containing 33)
- HNRNPH3 (heterogeneous nuclear ribonucleoprotein H3)
- QRICH1 (glutamine rich 1)
- PARD6G (par-6 family cell polarity regulator gamma)
- IER5 (immediate early response 5)
- MTDH (metadherin)
- ATP5PB (ATP synthase peripheral stalk-membrane subunit b)
- FBXO9 (F-box protein 9)
- YBX3 (Y-box binding protein 3)
- SFXN1 (sideroflexin 1)
- ZMIZ1 (zinc finger MIZ-type containing 1)
- FAF2 (Fas associated factor family member 2)
- STARD7 (StAR related lipid transfer domain containing 7)
- S100A10 (S100 calcium binding protein A10)
- HINT3 (histidine triad nucleotide binding protein 3)
- EML4 (EMAP like 4)
- EBNA1BP2 (EBNA1 binding protein 2)
- MSMO1 (methylsterol monooxygenase 1)
- ANKRD40 (ankyrin repeat domain 40)
- MFAP1 (microfibril associated protein 1)
- CDC50A (cell division cycle 50 P4-ATPase accessory subunit A)
- PTPN11 (protein tyrosine phosphatase non-receptor type 11)
- KRT10 (keratin 10)
- MAPKAPK5 (MAPK activated protein kinase 5)
- COX20 (cytochrome c oxidase assembly factor COX20)
- STX7 (syntaxin 7)
- USP34 (ubiquitin specific peptidase 34)
- LMBR1 (limb development membrane protein 1)
- COTL1 (coactosin like F-actin binding protein 1)
- MADD (MAP kinase activating death domain)
- VPS18 (VPS18 core subunit of CORVET and HOPS complexes)
- MTCH1 (mitochondrial carrier 1)
- CAPN2 (calpain 2)
- TCEAL6 (transcription elongation factor A like 6)
- RAB5IF (RAB5 interacting factor)
- UBAP1 (ubiquitin associated protein 1)
- ARGLU1 (arginine and glutamate rich 1)
- ANAPC1 (anaphase promoting complex subunit 1)
- NDEL1 (nudE neurodevelopment protein 1 like 1)
- KLHL12 (kelch like family member 12)
- VAMP3 (vesicle associated membrane protein 3)
- MTHFD2 (methylenetetrahydrofolate dehydrogenase (NADP+ dependent) 2, methenyltetrahydrofolate cyclohydrolase)
- PPRC1 (PPARG related coactivator 1)
- RPL26L1 (ribosomal protein L26 like 1)
- ABCD3 (ATP binding cassette subfamily D member 3)
- MYO1B (myosin IB)
- DNAJA1 (DnaJ heat shock protein family (Hsp40) member A1)
- FASTKD2 (FASTK mitochondrial RNA regulator 2)
- IFT52 (intraflagellar transport 52)
- TAF9 (TATA-box binding protein associated factor 9)
- GPATCH4 (G-patch domain containing 4 (gene/pseudogene))
- HSP90AB1 (heat shock protein 90 alpha family class B member 1)
- DNAJC5 (DnaJ heat shock protein family (Hsp40) member C5)
- IGF1R (insulin like growth factor 1 receptor)
- AKTIP (AKT interacting protein)
- EXOSC3 (exosome component 3)
- PGK1 (phosphoglycerate kinase 1)
- CDR2 (cerebellar degeneration related protein 2)
- FAM241B (family with sequence similarity 241 member B)
- ARHGEF12 (Rho guanine nucleotide exchange factor 12)
- GIT2 (GIT ArfGAP 2)
- TUBGCP3 (tubulin gamma complex component 3)
- SMARCA1 (SNF2 related chromatin remodeling ATPase 1)
- PRKCQ (protein kinase C theta)
- FAM107B (family with sequence similarity 107 member B)
- PKIB (cAMP-dependent protein kinase inhibitor beta)
- TMEM33 (transmembrane protein 33)
- ORC4 (origin recognition complex subunit 4)
- CSTF1 (cleavage stimulation factor subunit 1)
- ZNF106 (zinc finger protein 106)
- FASN (fatty acid synthase)
- DEPDC1B (DEP domain containing 1B)
- BCAS2 (BCAS2 pre-mRNA processing factor)
- C21orf91 (chromosome 21 open reading frame 91)
- AFDN (afadin, adherens junction formation factor)
- PCF11 (PCF11 cleavage and polyadenylation factor subunit)
- ORC6 (origin recognition complex subunit 6)
- USP3 (ubiquitin specific peptidase 3)
- KMT2E (lysine methyltransferase 2E (inactive))
- ERG28 (ergosterol biosynthesis 28 homolog)
- TPST2 (tyrosylprotein sulfotransferase 2)
- GLS2 (glutaminase 2)
- SUGP1 (SURP and G-patch domain containing 1)
- DYNC1I2 (dynein cytoplasmic 1 intermediate chain 2)
- KDM3A (lysine demethylase 3A)
- OAT (ornithine aminotransferase)
- GNE (glucosamine (UDP-N-acetyl)-2-epimerase/N-acetylmannosamine kinase)
- CCDC25 (coiled-coil domain containing 25)
- ASCC3 (activating signal cointegrator 1 complex subunit 3)
- PHF12 (PHD finger protein 12)
- PTRH2 (peptidyl-tRNA hydrolase 2)
- ARRB1 (arrestin beta 1)
- DHODH (dihydroorotate dehydrogenase (quinone))
- VDAC3 (voltage dependent anion channel 3)
- GCLM (glutamate-cysteine ligase modifier subunit)
- GALNT2 (polypeptide N-acetylgalactosaminyltransferase 2)
- PHF14 (PHD finger protein 14)
- IFT88 (intraflagellar transport 88)
- PANK4 (pantothenate kinase 4 (inactive))
- LGALSL (galectin like)
- INCENP (inner centromere protein)
- R3HCC1L (R3H domain and coiled-coil containing 1 like)
- PINK1 (PTEN induced kinase 1)
- FTO (FTO alpha-ketoglutarate dependent dioxygenase)
- CRKL (CRK like proto-oncogene, adaptor protein)
- ATP6V1A (ATPase H+ transporting V1 subunit A)
- STN1 (STN1 subunit of CST complex)
- SPTLC1 (serine palmitoyltransferase long chain base subunit 1)
- PAICS (phosphoribosylaminoimidazole carboxylase and phosphoribosylaminoimidazolesuccinocarboxamide synthase)
- TMEM192 (transmembrane protein 192)
- RPF1 (ribosome production factor 1 homolog)
- SIKE1 (suppressor of IKBKE 1)
- PDPK1 (3-phosphoinositide dependent protein kinase 1)
- POLR3A (RNA polymerase III subunit A)
- TRIM58 (tripartite motif containing 58)
- ANXA1 (annexin A1)
- UFSP2 (UFM1 specific peptidase 2)
- AFF1 (ALF transcription elongation factor 1)
- SRP68 (signal recognition particle 68)
- ST13 (ST13 Hsp70 interacting protein)
- BCL10 (BCL10 immune signaling adaptor)

Gene set: CC-00-ZO24_10uM
Dose=10uM, Picotamide, Prostanoid TP Antagonists targeting TBXA2R (Novartis, 4814)
Link: https://pubchem.ncbi.nlm.nih.gov/compound/4814
